Gene list: BRD-A06352418_TERFENADINE_HCC515_6.0_h_10.0_um
Species: Homo sapiens
Database: Harmonizome dataset LINCS L1000 CMAP Signatures of Differentially Expressed Genes for Small Molecules
Set type: small molecule perturbation
Association: gene-small molecule associations by differential expression of gene following small molecule perturbation
Measurement: gene expression by L1000 assay

Increased expression (56):
1060P11.3, SCD, SFRP1, TBX3, ARMCX1, SLC38A2, PDZK1IP1, FDFT1, HSPA1A, MSMO1, DHCR7, TKT, PFKM, TNNT1, INSIG1, NEAT1, FTH1, PRKX, CLNS1A, GNPDA1, IFIT1, AZGP1, ID1, MME, GRB7,
SCGB1D2, NUPR1, CLEC7A, DDIT3, BLNK, ADD3, GPNMB, UCP2, TSC22D3, WIPI1, MARCKS, ANXA4, FGFR2, PAK1, ARNT2, CDC25B, DPP4, HILPDA, ACKR3, IFI30, HMOX1, PTPRK, RND3, ARHGAP29, LDLR,
SC5D, SQLE, PLIN2, ASS1, HSPA6, SCGB2A1

Decreased expression (20):
PDE4D NEFL S100P PIK3R1 DLD ITGA6 PMEPA1 PMP22 SLC39A8 MYH11 HLA-DPA1 SPR RARRES1 CALM1 RPIA KIF14 SATB2 CNN1 TGM2 HSD17B11
